ZNF169
Homo sapiens, CM4AI KOLF21J CRISPRi Gene Perturbation Atlas, Harmonizome

Up-regulated genes (222):
ASCL5, COQ8A, DRC4, OTOS, MFAP5, ANGPTL8, LRRC46, MFNG, SLC39A13, MUC5B, SACK1G, FCMR, BTF3, THBD, LOC124909439, HIRA, TAT, NR0B1, GRIA2, MAG, KCNA1, RFPL1, PLVAP, PMIS2, IQSEC1,
UNC93A, ANKRD55, KRT23, PMM1, CHI3L2, ZCCHC9, MRPS16, TGM5, DEFB136, KCNJ9, SLITRK1, TBPL2, APOBEC1, GOLGA6D, CEACAM21, FLYWCH2, ARL3, NXF2B, IFNE, SLC6A20, IBSP, TSPAN19, OR13G1, RFX6, NR5A1,
GEMIN8, TRIM67, TMCO2, RASSF10, PRDM7, H2AC4, SPMIP10, MILR1, DDX3X, CSNK2A2IP, KRT12, DIRAS2, TRIM55, GCSAM, SPHKAP, CCL27, CXCL13, GRK1, ATP6V1F, GAD2, FAM156B, PCDHA1, RIBC2, SKOR2, CDSN,
SHOX, SPATA31H1, SPATA22, MT1A, SOX10, G3BP2, DUSP26, FUT5, VWA3A, GDE1, SLC25A31, KLHDC8A, OR9Q1, CERS3, SPATS1, ABCC12, DEFB124, CIB4, CCDC179, CATSPERH, CSF1R, PCDHGA3, BCO1, KCNJ5, RAD54L2,
ITGAM, GZMA, SRPX2, SLC25A2, WT1, THEM5, WFDC8, PNLIPRP1, CT55, FIGLA, TMEM121, H1-8, EPB42, GALNT5, OR2L3, CTXND1, SLC45A2, OLFM4, CSTA, LMAN1L, C7, ESYT1, UGT2A1, GNGT2, CPLX1,
ITGAV, FNDC1, XRRA1, AKT2, CLDN5, SQOR, CAMK2A, STX3, TGM1, ADGRF5, CASP4, FAT3, SMYD1, APOC2, GTF2H2, ADD1, MAS1, CLPX, OR2B6, QNG1, TFAP2A, GALNT15, SELPLG, HUS1B, VSX2,
ATP2B3, ZNF677, BHLHA9, SLC16A6, SLC10A3, ARRDC5, CLIP4, SPINK13, PCDHAC2, PSD2, CLCNKA, GPR26, SLC6A17, ACAN, XKR3, NRP1, FCN1, OR2L2, SLC22A9, PRSS21, SLC27A6, OC90, SLC37A2, ALPG, H3-7,
DCT, ACTA1, OCM, GAS2L2, OSTN, CCNL2, CLCA4, NR1D1, SSTR3, GSTT4, SLC4A1, CBY2, CLEC14A, ADAMTS19, PRR18, TPRX1, QPCTL, UBA7, WNT7B, TRH, CSF3R, MMEL1, SSX3, CFAP276, DLK2,
CRTAM, LOXHD1, MYMK, TDRD6, LOC124904411, C9orf50, TRIM7, PITHD1, EDN1, ZNF831, PCDHGA9, RASGRP3, SLC17A1, OR6J1, CYP3A43, BCL2L15, UCN, SLC26A1, SIGLEC15, TNFAIP3, CBFB, SLC17A3
